Organism: Mus musculus
Source: Enrichr library Gene Perturbations from GEO
Set type: genes differentially expressed after knockdown, knockout, mutation or overexpression of the named gene
Resource: http://www.ncbi.nlm.nih.gov/geo/

Up-regulated or higher (381):
1600012P17Rik, 1600025M17Rik, 1700110I01Rik, 2310030G06Rik, 2610028L16Rik, 2610528J11Rik, 2700079J08Rik, 2810043O03Rik, 4930447C04Rik, 4930521O11Rik, 5830427D02RIK, 5930436O19Rik, 6330417A16Rik, 9630010G10Rik, 9930012K11Rik, AA415038, Abhd3, Abhd6, Actc1, Ada, Adcy7, Adgrf5, Adgrg1, Adss1, Afap1l2,
AI465300, AI661453, Alb, Alpl, Alyreffm10, Amz1, Anxa1, Anxa4, Ap1m2, Apobr, Arhgap8, Arhgef16, Arhgef37, Arhgef6, Ascl2, Atp11a, Atp2c2, AU015836, AU016916, AU018091, Batf3, Bclaf3, Bcor, Bglap2, Bst2,
Btbd35f5, C1ql2, C430045I18Rik, C79946, Ca2, Ccne2, Cd9, Cdc50b, Cdcp1, Cdh1, Cdkn1c, Cds1, Celf5, Cep170b, Chdh, Chst13, Cldn23, Cldn3, Cmpk2, Cnksr1, Coro2a, Cox7a1, Coxfa4l3, Crb3, Crip1,
Csrp3, Ctsj, Ctsq, Ctsr, Cxcl16, Cyb561, D230044B12Rik, D7Ertd143e, Dbi, Ddx4, Ddx43, Ddx60, Dkkl1, Dlx4os, Dmkn, Dmrtc1a, Dmrtc1c2, Dppa3, Dtx3l, Dusp9, E130102C15Rik, Ehhadh, Eif1ad6, Eif1ad8, Eif2ak2,
Elf1, Epop, Eppk1, Eps8l2, Esrp1, Esrp2, Esyt3, Eva1a, Exoc3l4, F2rl1, F3, F630007L15Rik, Fabp3, Fah, Fam117a, Fam236e, Fam236f, Fam89a, Fam90a1b, Fbxl19, Fgfbp1, Flvcr2, Frem2, Fstl3, Fthl17a,
Gadd45b, Gadd45g, Gale, Galnt12, Gata2, Gata3, Gbp2, Gbp2b, Gbp3, Gbp7, Gjb2, Gjb3, Gjb5, Gkap1, Gm13238, Gm16136, GM19586, Gm2590, Gm2a, Gm3556, Gm7536, GM7844, Gm9706, Gramd1c, Gsn,
H2-Q2, H2-Q7, H2-T13, H2-T23, H2-T7, Hagh, Hat1, Hbegf, Helz2, Hmgn5, Hsd17b2, Hsh2d, Hspa1a, Hspa1b, Hspb1, Htatsf1, Htra1, Idi1, Ifi27l2a, Ifi35, Ifi44l, Ifi47, Ifih1, Ifit1, Ifit3,
Ifnlr1, Igsf8, Igtp, Il36a, Insig1, Ippk, Irf6, Irx2, Irx4, Isg15, Isg20, Jade3, Kazald1, Kcnk6, Kdf1, Kdm1b, Kif26a, Klhl13, Krt18, Krt19, Krt7, Krt8, Ldoc1, Lgals3, Lgals3bp,
Lgals9, Lgalsl, Lims2, Lipg, Llgl2, LOC100503611, LOC100504128, LOC552906, Lonrf3, Lrp8, Lrrc39, Lum, Mael, Magea9, Mageb16, Magec2, Mal2, Marveld2, Mbnl3, Meioc, Mir22hg, Mlip, Mlkl, Morc4, Mrps6,
Mtmr4, Mvp, Mx1, Mx2, Mybpc3, Myh6, Myh7, Myl2, Myl3, Myl4, Myl7, Mymx, Nmi, Myo5c, Nabp1, Ndrg1, Nebl, Nox4, Nppb, Tec, Nrk, Oas1a, Oas1c, Oasl2, Ofd1,
Olr1, Pard6b, Parp12, Parp14, Parp9, Pdlim2, Peg10, Perp, Phactr1, Phlda2, Pik3cb, Piwil2, Pkp2, Plaat3, Plac1, Plac8, Plbd1, Plcg2, Plec, Plekhh1, Plet1, Pln, Pparg, Ppbp, Ppp2r3a,
Pramel13, Prl2a1, Prl2b1, Prl2c2, Prl6a1, Prl7b1, Prl7d1, Prss8, Ptcra, Rab11fip5, Rasd1, Rassf5, Rassf6, Rbp1, Rec8, Rflna, Rgcc, Rhox4e, Rhox5, Rhox6, Rhox9, Ripk4, Rnd2, Rnf128, Rnf144b,
Rnf17, Rnf38, Rsad2, Rtp4, S100a4, S100a6, Samd9l, Sbsn, Scd1, Sct, Septin4, Septin5, Serpinb6b, Serpinb9b, Serpinb9c, Serpinb9d, Serpinb9g, Serpinb9h, Sertad4b, Sfmbt2, Sgk2, Sh3rf2, Shroom1, Slc16a12, Slc22a3,
Slc26a7, Slc40a1, Slc41a2, Slc45a3, Slc52a3, Slco4a1, Sorbs1, Sowahb, Spag1, Speer4a1, Spint1, St14, Stat1, Stat2, Stk31, Syce2, Tab3, Tacstd2, Taf7l, Tcfl5, Tdrp, Tecrl, Tex11, Tex19.1, Tfap2c,
Tfrc, Tgm2, Tinagl1, Tjp3, Tlr3, Tmc4, Tmem106a, Tmem125, Tmem140, Tmem170, Tmem37, Tmem41a, Tnni3, Tns4, Tpbpa, Unc5cl, Usp18, Usp2, Vdr, Vgll3, Vnn1, Vstm5, Vtcn1, Wfdc2, Wscd2,
Xaf1, Xlr4c, Xylb, Zbtb11, Zfp185, Zfp473

Down-regulated or lower (219):
9530018H14Rik, A2m, Abhd8, Aldh1a2, Alyref2, Apba3, Aplnr, Apoa1, Apob, Apoe, Apom, Arpc4, Arxes1, As3mt, Asb12, Atf5, Blvrb, Bmi1, Bmper, Brinp1, Brinp3, C030034E14Rik, Calb2, Calcoco2, Camk1,
Cav1, Cbln4, Ccl12, Ccl9, Ccn2, Cd38, Cdkn2b, Chac1, Chst15, Cirbp, Cldn11, Cldn5, Clic6, Commd3, Cth, Ctsh, Cubn, Cyp26a1, Dvl2, Egflam, Emcn, Emilin1, Eno2, Eomes, Epha3,
Etv5, Fabp7, Fam171a1, Fam181b, Fbxl6, Fgd5, Fgf15, Fgf5, Fgf8, Fzd2, Gabra3, Gata4, Gatm, Gdf10, Get3, Gimap4, Glipr2, Gm3716, Gnb2, Gng3, Gphn, Gpm6a, Gpr15lg, Gpr31b, Gpx7,
Gsg1l, Hba-a2, Hba-x, Hbb-bh1, Hbb-y, Heph, Hexa, Hoxa10, Hoxa11, Hoxa2, Hoxa9, Hoxd1, Hoxd10, Hoxd13, Hoxd8, Hoxd9, Icam2, Ier2, Ifitm2, Igf2bp2, Igfbp3, Ihh, Islr, Jmjd8, Kcne3,
Kcnt2, Khdrbs3, Klhl29, Ldb2, Lhx1, Lmo2, Lsp1, Ltb, Ltbp4, Ly6h, Lyl1, Fez1, Mab21l1, Madcam1, Magohb, Mamdc2, Mapk3, Marco, Mei4, Mep1b, Mgp, Mid1ip1, Mixl1, Mmp9, Mpnd,
Mthfd2, Nalf1, Nbea, Nell1, Nepn, Nhlh2, Nog, Nr2f1, Nrn1, Ntm, Osr1, Otub1, Pantr1, Pcdhb19, Pcdhb22, Pcdhb3, Pcdhb7, Pck2, Pde2a, Pecam1, Pepf, Pfn1, Pgap4, Pim2, Pir,
Plvap, Ccn3, Rbp4, Pou3f3, Prdm6, Prdm8, Prnd, Prss1, Prss12, Pth, Pura, Rab28, Rab4a, Ramp2, Rasip1, Rgl2, Rhag, Rhoj, Rpp25, Rprm, Cabp1, Sars1, Selenow, Shmt2, Slc15a3,
Slc2a3, Slc35d3, Slc39a4, Slc6a15, Slc7a11, Slc7a7, Smoc2, Soat2, Sox17, Sox18, Sparcl1, Spink1, Stard3nl, Stmn4, Stom, Taf3, Tal1, Tceal1, Tek, Tfap2b, Tfec, Tgfb3, Tgfbr1, Thbs3, Tie1,
Tm6sf1, Tmem119, Tmem255a, Tmem88, Tmem98, Trim66, Trpc1, Tsc22d3, Ttr, Tubb3, Txndc16, Uchl1, Usp22, Vil1, Wt1, Yars1, Zcchc3, Zfp804a, Zic1

Set: BMI1 OE mouse GSE20958 sample 1644
Study: GSE20958
